Gene set: Akt1 KO mouse GSE30671 sample 2325
Species: Mus musculus
Database: Enrichr library Gene Perturbations from GEO
Study: GSE30671
Set type: genes differentially expressed after knockdown, knockout, mutation or overexpression of the named gene
Resource: http://www.ncbi.nlm.nih.gov/geo/

Up-regulated or higher (451):
Itgb2, Aff3, Cd4, P2ry10b, Ctss, Trgv6, Dkk4, Sell, Igkv6-23, Gimap6, Gsap, Myh1, Fam169b, Cyp2c37, Fgd3, Cd3g, Cd69, Calhm2, Igkv9-120, Thy1, Arhgef18, Cd27, Apol7c, Rrad, Lcp1,
Rasgrp2, Fitm1, Map4k1, St8sia4, Mybpc1, Eif1ad15, Ccl21f, Arl5c, Igk-V28, Rasgef1b, Mcm3, Grap2, Fmnl1, Xlr4c, Zmynd15, 9930111J21Rik2, Slc7a11, Serpinb1a, Adcy7, Bcl11a, Il4i1, B3gnt5, Itgb7, Ccr9, Septin6,
Shisa5, Rasal3, Cst7, Itga4, Dock10, Cd6, Neb, Rel, Fcrla, Fcrl1, Gvin-ps6, Igkv1-117, Ncf1, Cxcl16, Gal3st2c, Tnni2, Slamf1, Vcam1, Gimap4, Gmfg, Xkrx, Nfkbie, Agap2, Stap1, Satb1, Bin2,
Sla, Ncf4, Crlf3, Tgtp1, Unc93b1, Igkv10-96, Tbc1d10c, Klrd1, Cd37, Cd72, Rubcnl, H2-Ab1, Plxnc1, Eno3, Relt, Syk, P2ry10, Igkv8-30, Lbh, Ikzf3, Psd4, Slc14a1, H3c11, Inpp4b, Igkj1,
Wdfy4, Mybpc2, Cyth4, Lyl1, Mylpf, Scml4, Arhgap15, Ccl22, Bank1, Gimap8, Cxcr3, Treml2, Arhgap9, Btk, Cyb561a3, Plek, Slc28a2, Akna, Smpx, Haao, Tcf7, Icos, Dusp2, Cytip, Ctla4,
Spib, Mrgprg, Ddit4, Fermt3, Dok3, Rasgrp3, Laptm5, Mpeg1, Tlr1, Kynu, Cnr2, Tspan32, Ikzf1, Igh-VX24, Gpr18, Cd209b, Hhex, BC094916, Cnn2, Myom2, Upk3a, Pik3cd, Or6c8, E330020D12Rik, Tnnt3,
Abcg3, Cr2, Card11, Jakmip1, Lyz2, Iglc3, Il10ra, Clec2i, Smpd3, Lsp1, Cd28, Cmah, Arhgap25, Prkcb, Klhl6, Trbv13-2, Tnnc2, Gramd2b, Cd7, Il22ra2, H2-Eb2, Cyfip2, Inpp5d, Nkg7, Ptprcap,
Srgn, Cd209f, Col14a1, Ly9, Myoz1, Cd3d, Prkcq, Bcl2a1a, Dsc3, Lax1, Actn2, Stk26, Ptprc, Grap, Ifitm1, Icosl, Carmil2, H2-DMa, D130062J21Rik, Dgka, Evl, H2-Aa, Tmem71, Cd74, LOC433053,
Slamf7, Skap1, Blk, Pik3cg, Mir142, Pld4, Marchf1, Rcsd1, Ryr1, Zc3h12d, Actn3, Mcoln2, Blnk, Myh4, Cd96, Igkv1-135, Fam78a, Cd79a, Pglyrp2, Art2b, Dennd1c, St8sia1, AI467606, H3c14, Bcl2a1d,
Cyba, Cd52, Lcp2, S1pr4, Cxcr5, Samsn1, Dock8, Lck, Xirp2, Kmo, Ifi30, Traf1, Gbp8, Ralgps2, Flt3, Glipr2, Parvg, Fcmr, Slamf6, Cotl1, Mylk2, Cd180, Il2rb, Vav1, Cd38,
Marco, Abcg1, Galnt6, Igkv4-80, Ms4a4b, Fcer2a, H2-Ob, Siglecg, Itk, Cd79b, Serpina3f, Gpr132, Gimap5, Cd8b1, Ccl19, Cxcl13, Rac2, H3c2, H3c13, Ets1, Or12e13, Ampd1, Tnfaip3, AB124611, H2-M2,
Sipa1, Casq1, Bst1, Myot, Pik3ap1, Ccr6, Slfn1, Gcnt1, Serpinb6b, Gpr174, Hcls1, Gimap1, Hpse, Ctsw, Il16, Sfrp4, Spn, Rassf5, Ciita, Trgv2, Cd48, Zfp831, Ly86, Igfbp3, Ifi209,
Gem, Pcdh15, Lat2, Gvin4, Ero1b, Lef1, Shisa3, P2ry13, Rnase6, Dapl1, Ckm, Vmn2r-ps11, Arhgap45, Adss1, Igkv6-15, Stk17b, Rasgrp1, Sfrp2, Napsa, H19, Swap70, Septin1, Ccr7, Arhgap4, Nxpe3,
Cd53, Cd8a, Ripor2, Fam3d, Irf8, Cxcr4, H2-Q6, AI504432, H2-DMb2, Vpreb3, Fam111a, Irag2, Cd2, Lyz1, Cd5, Stk10, Cd19, F2rl3, Il9r, Nckap1l, Prdm14, Neurl3, Il7r, Il2rg, Limd2,
Timd4, Ccl5, Lpxn, Pgap1, Cd33, Dock2, Ighv1-26, Slfn2, Nfkbid, Klhl31, Clcf1, Rhoh, Atp2a3, H2-Oa, Txk, Gm5431, Pax5, Coro1a, Cd22, St6gal1, Orai2, Emp3, Atp2a1, Clu, Ighm,
Was, Mob3a, Arhgdib, LOC435333, Dpp4, Tespa1, Stab2, Ms4a4c, Gimap3, Gimap7, Pgam2, Birc3, H2-Eb1, Epsti1, Apol7b, Dnase1l3, Pou2af1, Lbr, Ptpn22, Lat, Myo1g, Sh3bgrl3, Bach2, Selplg, Pygm,
Gpr65, Chst3, Tmsb10, Nfkb2, Il27ra, Itgal, Fxyd5, Mir675, Il21r, Ipcef1, Trbv1, Pvalb, Tagap, Kif21b, H2-M3, H3c3, Mef2c, Apobec2, H3c10, Kcnab2, Cybb, Gpr183, Nup210, Btla, Acta1,
Sash3, Ifi47, Arhgap30, Themis, Mical1, Cd83, Acap1, Ms4a1, Lepr, Stat4, Sting1, Igha, Slc9a7, Ms4a6b, Pla2g2d, Tnfsf8, Hoxc10, A630001G21Rik, Ptpn6, Ltb, Gm8221, Glycam1, H3c6, Ephx4, Ddit4l

Down-regulated or lower (149):
- Timp4 (tissue inhibitor of metalloproteinase 4)
- Lmo7 (LIM domain only 7)
- AK129341
- Slc6a13 (solute carrier family 6 (neurotransmitter transporter, GABA), member 13)
- Arhgap5 (Rho GTPase activating protein 5)
- Or52e8b (olfactory receptor family 52 subfamily E member 8B)
- Agtr1a (angiotensin II receptor, type 1a)
- Krt18 (keratin 18)
- Dmbt1 (deleted in malignant brain tumors 1)
- Fhl5 (four and a half LIM domains 5)
- Sgce (sarcoglycan, epsilon)
- Prex2 (phosphatidylinositol-3,4,5-trisphosphate-dependent Rac exchange factor 2)
- Epcam (epithelial cell adhesion molecule)
- Muc1 (mucin 1, transmembrane)
- Slc7a2 (solute carrier family 7 (cationic amino acid transporter, y+ system), member 2)
- 9330132A10Rik (RIKEN cDNA 9330132A10 gene)
- D3Ertd751e (DNA segment, Chr 3, ERATO Doi 751, expressed)
- Zfp442 (zinc finger protein 442)
- Meiob (meiosis specific with OB domains)
- Lalba (lactalbumin, alpha)
- Chil3 (chitinase-like 3)
- Macroh2a2 (macroH2A.2 histone)
- Ccdc162 (coiled-coil domain containing 162)
- Ifit3 (interferon-induced protein with tetratricopeptide repeats 3)
- Rasgrf1 (RAS protein-specific guanine nucleotide-releasing factor 1)
- Ltf (lactotransferrin)
- Csn3 (casein kappa)
- Hmgn5 (high-mobility group nucleosome binding domain 5)
- Capn8 (calpain 8)
- Muc13 (mucin 13, epithelial transmembrane)
- Stfa1 (stefin A1)
- Zfp229 (zinc finger protein 229)
- Vwa3a (von Willebrand factor A domain containing 3A)
- Mtmr7 (myotubularin related protein 7)
- LOC100038422
- Or2d2b (olfactory receptor family 2 subfamily D member 2B)
- Trps1 (transcriptional repressor GATA binding 1)
- F3 (coagulation factor III, tissue factor)
- Vmn1r38 (vomeronasal 1 receptor 38)
- Prom2 (prominin 2)
- Rasef (RAS and EF hand domain containing)
- Gm8050 (predicted gene 8050)
- Apol6 (apolipoprotein L 6)
- Msx2 (msh homeobox 2)
- Or1e29 (olfactory receptor family 1 subfamily E member 29)
- Phf11d (PHD finger protein 11D)
- Adam34l (a disintegrin and metallopeptidase domain 34 like)
- Dleu2 (deleted in lymphocytic leukemia, 2)
- Glt28d2 (glycosyltransferase 28 domain containing 2)
- Clic6 (chloride intracellular channel 6)
- Egr1 (early growth response 1)
- Lrmda (leucine rich melanocyte differentiation associated)
- Mlph (melanophilin)
- Ighv1-53 (immunoglobulin heavy variable 1-53)
- Or4q3 (olfactory receptor family 4 subfamily Q member 3)
- St6galnac5 (ST6 (alpha-N-acetyl-neuraminyl-2,3-beta-galactosyl-1,3)-N-acetylgalactosaminide alpha-2,6-sialyltransferase 5)
- Slfn4 (schlafen 4)
- Arhgef26 (Rho guanine nucleotide exchange factor 26)
- Mir693 (microRNA 693)
- Lrrc4c (leucine rich repeat containing 4C)
- Bbox1 (gamma-butyrobetaine hydroxylase 1)
- Cck (cholecystokinin)
- Pls1 (plastin 1 (I-isoform))
- Xlr3b (X-linked lymphocyte-regulated 3B)
- Defb1 (defensin beta 1)
- BC006965 (cDNA sequence BC006965)
- LOC637260 (Ig kappa chain V-IV region B17 precursor-like)
- Ido1 (indoleamine 2,3-dioxygenase 1)
- Cdc50b (cell division cycle 50 P4-ATPase accessory subunit B)
- Gdpd1 (glycerophosphodiester phosphodiesterase domain containing 1)
- Ttc6 (tetratricopeptide repeat domain 6)
- Or52e19b (olfactory receptor family 52 subfamily E member 19B)
- Sgms2 (sphingomyelin synthase 2)
- Ifit1 (interferon-induced protein with tetratricopeptide repeats 1)
- Capsl (calcyphosine-like)
- Padi4 (peptidyl arginine deiminase, type IV)
- Snord115 (small nucleolar RNA, C/D Box 115 cluster)
- B930036N10Rik (RIKEN cDNA B930036N10 gene)
- Prlr (prolactin receptor)
- Odf2l (outer dense fiber of sperm tails 2-like)
- Xlr (X-linked lymphocyte-regulated)
- 2310007H11Rik (RIKEN cDNA 2310007H11 gene)
- Gm5796 (predicted gene 5796)
- Sycp3 (synaptonemal complex protein 3)
- Cdcp3 (CUB domain containing protein 3)
- Pde4d (phosphodiesterase 4D, cAMP specific)
- Ccnc (cyclin C)
- D830030K20Rik (RIKEN cDNA D830030K20 gene)
- Serpinb5 (serine (or cysteine) peptidase inhibitor, clade B, member 5)
- Slc35f3 (solute carrier family 35, member F3)
- Krt8 (keratin 8)
- Zfp974 (zinc finger protein 974)
- Thbs1 (thrombospondin 1)
- Tph1 (tryptophan hydroxylase 1)
- Cdh19 (cadherin 19, type 2)
- Mir186 (microRNA 186)
- Homer2 (homer scaffolding protein 2)
- Gm10409 (predicted gene 10409)
- G530011O06Rik (RIKEN cDNA G530011O06 gene)
- Ucp1 (uncoupling protein 1 (mitochondrial, proton carrier))
- Nrxn3 (neurexin III)
- Selenok (selenoprotein K)
- Or4k6 (olfactory receptor family 4 subfamily K member 6)
- Unc13b (unc-13 homolog B)
- A530053G22Rik (RIKEN cDNA A530053G22 gene)
- Or8k18 (olfactory receptor family 8 subfamily K member 18)
- Zfp931 (zinc finger protein 931)
- Piezo2 (piezo-type mechanosensitive ion channel component 2)
- Snord116 (small nucleolar RNA, C/D box 116 cluster)
- Mboat2 (membrane bound O-acyltransferase domain containing 2)
- Snora19 (small nucleolar RNA, H/ACA box 19)
- Ifit3b (interferon-induced protein with tetratricopeptide repeats 3B)
- Slc28a3 (solute carrier family 28 (sodium-coupled nucleoside transporter), member 3)
- Ccne2 (cyclin E2)
- Btn1a1 (butyrophilin, subfamily 1, member A1)
- Ptprz1 (protein tyrosine phosphatase receptor type Z, polypeptide 1)
- Vmn2r42 (vomeronasal 2, receptor 42)
- Krt7 (keratin 7)
- Erdr1x (erythroid differentiation regulator 1 x)
- Egr2 (early growth response 2)
- Esrp1 (epithelial splicing regulatory protein 1)
- Elf5 (E74-like factor 5)
- Dnal1 (dynein, axonemal, light chain 1)
- Mir680-1 (microRNA 680-1)
- Serpina3m (serine (or cysteine) peptidase inhibitor, clade A, member 3M)
- Fermt1 (fermitin family member 1)
- Gm10484 (predicted gene 10484)
- Cyp2d12 (cytochrome P450, family 2, subfamily d, polypeptide 12)
- Muc15 (mucin 15)
- Erbb3 (erb-b2 receptor tyrosine kinase 3)
- Tlcd4 (TLC domain containing 4)
- R3hdml (R3H domain containing-like)
- Flt1 (FMS-like tyrosine kinase 1)
- Aoc1 (amine oxidase, copper-containing 1)
- Ccdc85a (coiled-coil domain containing 85A)
- Serpina3n (serine (or cysteine) peptidase inhibitor, clade A, member 3N)
- Akr1cl (aldo-keto reductase family 1, member C-like)
- Arxes1 (adipocyte-related X-chromosome expressed sequence 1)
- Nxf7 (nuclear RNA export factor 7)
- Acot1 (acyl-CoA thioesterase 1)
- Dkkl1 (dickkopf-like 1)
- Atp13a3 (ATPase type 13A3)
- Ttpa (tocopherol (alpha) transfer protein)
- Fgfr2 (fibroblast growth factor receptor 2)
- Gm3667 (predicted gene 3667)
- Nipal2 (NIPA-like domain containing 2)
- BC005561
- Pof1b (premature ovarian failure 1B)
- Akt1 (Akt serine/threonine kinase 1)
